# CRCGN015_MCF10A_48H:K18

Organism: Homo sapiens
Source: Harmonizome dataset Carcinogenome Chemical Perturbation Carcinogenicity Signatures
Set type: small molecule perturbation
Association: gene-small molecule perturbation associations by differential expression of gene following small molecule perturbation
Measurement: gene expression by L1000 assay

isobutyraldehyde 11.31 um perturbation at 48 h in MCF10A (Carcinogenome)

Increased expression (27):
WIF1, LAGE3, STK10, CASP2, GPATCH8, NUCB2, PDPN, CHEK2, THRAP3, EPPK1, HBA1, CTNNB1, SMARCC1, EIF2S3, IKBKE, TBCCD1, STRN3, PRPF39, IFITM2, MTA2, SRSF6, CDC23, TNFSF12, FAF2, SFMBT1,
PDE3B, IFITM3

Decreased expression (16):
TXNDC9, CIAPIN1, PDCD10, LMAN2L, CRYM, ZMIZ1, RPS5, ATG3, PDCL3, UNC50, ZSCAN16, MBNL2, TIMM8B, COX7A2L, THAP1, SDF2
